Organism: Homo sapiens
Source: Harmonizome dataset Tahoe Therapeutics Tahoe 100M Perturbation Atlas
Set type: drug perturbation
Association: gene-drug perturbation associations by differential expression of gene following drug perturbation
Measurement: gene expression by RNA-seq

Increased expression (100):
- EEF1A1 (eukaryotic translation elongation factor 1 alpha 1)
- ELL2 (elongation factor for RNA polymerase II 2)
- HIVEP2 (HIVEP zinc finger 2)
- DTNA (dystrobrevin alpha)
- EXT1 (exostosin glycosyltransferase 1)
- MYH9 (myosin heavy chain 9)
- EEF2 (eukaryotic translation elongation factor 2)
- SLC2A3 (solute carrier family 2 member 3)
- ERRFI1 (ERBB receptor feedback inhibitor 1)
- TEAD1 (TEA domain transcription factor 1)
- OGT (O-linked N-acetylglucosamine (GlcNAc) transferase)
- CORO1C (coronin 1C)
- BCAR3 (BCAR3 adaptor protein, NSP family member)
- HSPA8 (heat shock protein family A (Hsp70) member 8)
- KDM3A (lysine demethylase 3A)
- NUP58 (nucleoporin 58)
- PICALM (phosphatidylinositol binding clathrin assembly protein)
- MAP3K20 (mitogen-activated protein kinase kinase kinase 20)
- MAP4K4 (mitogen-activated protein kinase kinase kinase kinase 4)
- SPAG9 (sperm associated antigen 9)
- CRIM1 (cysteine rich transmembrane BMP regulator 1)
- BDNF (brain derived neurotrophic factor)
- KLF7 (KLF transcription factor 7)
- SAMD4A (sterile alpha motif domain containing 4A)
- MALT1 (MALT1 paracaspase)
- UBA6 (ubiquitin like modifier activating enzyme 6)
- PRKCE (protein kinase C epsilon)
- MYO10 (myosin X)
- PPP3CA (protein phosphatase 3 catalytic subunit alpha)
- MCTP1 (multiple C2 and transmembrane domain containing 1)
- DYNC1H1 (dynein cytoplasmic 1 heavy chain 1)
- MGAT5 (alpha-1,6-mannosylglycoprotein 6-beta-N-acetylglucosaminyltransferase)
- TAC4 (tachykinin precursor 4)
- CALD1 (caldesmon 1)
- RUNX1 (RUNX family transcription factor 1)
- SMAD3 (SMAD family member 3)
- PPFIA1 (PPFI scaffold protein A1)
- POLR2A (RNA polymerase II subunit A)
- HOOK2 (hook microtubule tethering protein 2)
- PCBP2 (poly(rC) binding protein 2)
- ADAM19 (ADAM metallopeptidase domain 19)
- ATP13A3 (ATPase 13A3)
- PALM2AKAP2 (PALM2 and AKAP2 fusion)
- DNMBP (dynamin binding protein)
- ADAM9 (ADAM metallopeptidase domain 9)
- MARCHF6 (membrane associated ring-CH-type finger 6)
- BHLHE40 (basic helix-loop-helix family member e40)
- SPATS2L (spermatogenesis associated serine rich 2 like)
- TRIO (trio Rho guanine nucleotide exchange factor)
- RIGI (RNA sensor RIG-I)
- TLN1 (talin 1)
- PSMD14 (proteasome 26S subunit, non-ATPase 14)
- ZC3HAV1 (zinc finger CCCH-type containing, antiviral 1)
- SPRED1 (sprouty related EVH1 domain containing 1)
- FMNL2 (formin like 2)
- PTPRJ (protein tyrosine phosphatase receptor type J)
- POM121 (POM121 transmembrane nucleoporin)
- RASA2 (RAS p21 protein activator 2)
- GRAMD1B (GRAM domain containing 1B)
- DLC1 (DLC1 Rho GTPase activating protein)
- RPL3 (ribosomal protein L3)
- ZFAND3 (zinc finger AN1-type containing 3)
- EIF4B (eukaryotic translation initiation factor 4B)
- PPFIBP1 (PPFIB scaffold protein 1)
- NAMPT (nicotinamide phosphoribosyltransferase)
- RABGEF1 (RAB guanine nucleotide exchange factor 1)
- YAP1 (Yes1 associated transcriptional regulator)
- USP32 (ubiquitin specific peptidase 32)
- CTBP2 (C-terminal binding protein 2)
- RPL38 (ribosomal protein L38)
- CCN2 (cellular communication network factor 2)
- SMG1 (SMG1 nonsense mediated mRNA decay associated PI3K related kinase)
- PFKFB3 (6-phosphofructo-2-kinase/fructose-2,6-biphosphatase 3)
- UGCG (UDP-glucose ceramide glucosyltransferase)
- RPL4 (ribosomal protein L4)
- ARHGAP21 (Rho GTPase activating protein 21)
- KMT2C (lysine methyltransferase 2C)
- ECPAS (Ecm29 proteasome adaptor and scaffold)
- RNF145 (ring finger protein 145)
- ITGB1 (integrin subunit beta 1)
- FLNA (filamin A)
- STAT1 (signal transducer and activator of transcription 1)
- PLEC (plectin)
- CTNNA1 (catenin alpha 1)
- WDR45B (WD repeat domain 45B)
- ATP11B (ATPase phospholipid transporting 11B (putative))
- P4HA1 (prolyl 4-hydroxylase subunit alpha 1)
- AGTPBP1 (ATP/GTP binding carboxypeptidase 1)
- ANKRD11 (ankyrin repeat domain 11)
- ETS1 (ETS proto-oncogene 1, transcription factor)
- DIAPH1 (diaphanous related formin 1)
- RAB8B (RAB8B, member RAS oncogene family)
- MCL1 (MCL1 apoptosis regulator, BCL2 family member)
- CFAP251 (cilia and flagella associated protein 251)
- NR4A3 (nuclear receptor subfamily 4 group A member 3)
- RLF (RLF zinc finger)
- MSN (moesin)
- CYRIB (CYFIP related Rac1 interactor B)
- BNIP3 (BCL2 interacting protein 3)
- RPL35A (ribosomal protein L35a)

Decreased expression (100):
VIM, PRKG1, TMSB10, MMP12, AKAP12, SLC8A1, GAPDH, LSAMP, PTCHD4, SAMD3, GPC6, MT2A, PHACTR1, NAP1L1, YBX3, PTPRG, EFNA5, EGR1, ADAMTS6, FTL, CALM1, CDH13, RBMS3, RPL23, HSP90AA1,
HMGA2, RPLP0, ALCAM, ABL2, HSP90AB1, HDAC9, ZNF804A, ANK3, MDM2, SERPINE1, NUCKS1, NTM, PTPRK, PHF3, SRGAP1, TPI1, RPS4X, PLEKHA5, TPT1, NABP1, ZCCHC7, KIAA1217, TOP2A, ZFP36L1, EIF4A1,
FOXP1, RPS12, RPL12, DPYD, ATRX, MBD5, PTMA, RPL18, LIMS1, GNAS, TRPS1, RPL32, CUX1, HMGA1, BRIP1, VCAN, MARCKS, CD109, EIF4G3, BLZF1, SBF2, BNC2, CDC42BPA, SERBP1, PCNX4,
DGKI, SLC38A2, SDCCAG8, BPTF, MAP4, KCNMA1, RAD21, BZW1, CTSB, SUPT3H, CENPF, TNNC1, FER, NEDD4L, UBE2V1, RPS19, PDE4D, ACTR2, TMBIM6, SCFD1, ASTN2, MAGI2, ADAMTS12, XRCC4, NAV1

Gene set: Balsalazide (sodium hydrate)_LOX-IMVI
Balsalazide (sodium hydrate) perturbation in LOX-IMVI cell line (Tahoe Therapeutics)
